Organism: Homo sapiens
Source: Harmonizome dataset LINCS L1000 CMAP Signatures of Differentially Expressed Genes for Small Molecules
Set type: small molecule perturbation
Association: gene-small molecule associations by differential expression of gene following small molecule perturbation
Measurement: gene expression by L1000 assay

Increased expression (34):
1060P11.3, AHNAK2, ALDOC, CD55, CPVL, CTSH, CYP51A1, DDIT4, DDR1, DHCR24, DTNA, GAA, GNPDA1, HMGCS1, IGF2R, IRS2, LDLR, LPCAT1, LY96, NIPSNAP1, ORAI3, PBXIP1, QPRT, RORA, S100P,
SC5D, SEL1L3, SLPI, SPINT1, SQLE, TMT1A, TNFAIP6, TPP1, WDTC1

Decreased expression (17):
EYA2, DNAJC9, STMN1, ODC1, DTL, CENPU, ZWINT, TYMS, FHL2, RRM1, CAV1, RRM2, ITGA6, FEN1, SMURF2, DLC1, NRG1

Gene list: BRD-K48488978_YM-201636_MDAMB231_24_h_10_um
